Gene set: AF-64-CQ08_0.1uM
Species: Homo sapiens
Database: Harmonizome dataset NIBR DRUG-seq U2OS MoA Box Gene Expression Profiles
Description: Dose=0.1uM, 3,4-Dihydroxybenzoic acid, Apoptosis Inhibitors;beta-Amyloid (Abeta) Protein Neurotoxicity Inhibitors;Dihydroorotate Dehydrogenase (DHODH) Inhibitors;Antioxidants targeting DHODH (Novartis, 72)
Link: https://pubchem.ncbi.nlm.nih.gov/compound/72
Set type: drug perturbation
Association: gene-drug perturbation associations by differential expression of gene following drug perturbation
Measurement: gene expression by RNA-seq

Increased expression (6):
UBA52 CDC20 HSPB1 RPS11 PPDPF MYL6

Decreased expression (17):
- DNM1L (dynamin 1L)
- ATP6V1A (ATPase H+ transporting V1 subunit A)
- FNTA (farnesyltransferase, CAAX box, subunit alpha)
- SNX12 (sorting nexin 12)
- RNASE3 (ribonuclease A family member 3)
- DLAT (dihydrolipoamide S-acetyltransferase)
- DNAJC25-GNG10 (DNAJC25-GNG10 readthrough)
- CMC4 (C-X9-C motif containing 4)
- UBE2E1 (ubiquitin conjugating enzyme E2 E1)
- AAMDC (adipogenesis associated Mth938 domain containing)
- OSBPL10 (oxysterol binding protein like 10)
- MAPK9 (mitogen-activated protein kinase 9)
- ZNF346 (zinc finger protein 346)
- MAGOHB (mago homolog B, exon junction complex subunit)
- SUGT1 (SGT1 assembly cochaperone of MIS12 kinetochore complex)
- ERCC2 (ERCC excision repair 2, TFIIH core complex helicase subunit)
- UBE2E3 (ubiquitin conjugating enzyme E2 E3)
